Organism: Homo sapiens
Source: Harmonizome dataset LINCS L1000 CMAP CRISPR Knockout Consensus Signatures
Set type: gene perturbation
Association: gene-gene associations by differential expression of gene A following perturbation of gene B
Measurement: gene expression by L1000 assay

Increased expression (249):
IFI27, DKK1, KRT14, MAGEA3, FABP4, TM4SF1, ACTA2, HSPA1A, POSTN, EIF5, KRT23, HS2ST1, KRT5, ISG20, ATF3, CCN2, RGCC, EGR2, S100A10, FABP5, F2RL1, ANXA1, EIF2S3, DHRS2, KRT19,
ID3, CDKN1A, COG7, KRT17, MARCKS, SPRR3, MAP1LC3B, PEG3, SIK1, SH3GLB1, ISG15, XIC, CRYAB, COL11A1, TRIM29, RRAGD, CADM1, S100P, ABCG2, IFIT3, SGCE, ATP6V1C1, GABRP, HOMER1, ROBO1,
PHLDA1, CLTB, CD59, MNAT1, KYNU, MT1X, ELF5, ARHGEF3, INHBA, MAGEA12, GPM6B, ADO, THBS1, RIPK2, DLK1, CHMP1B, THBS2, UNC45A, CLCA4, CAST, BTG3, FXYD3, CLIC5, GPX2, CLEC2B,
NEDD9, S100A7, ZNF706, MYBPC1, PDE4B, FERMT1, IFIT1, IL1R2, PIGP, GBP2, ACKR3, HSPD1, IL33R, MB, HSPH1, LAMC2, GATA6, SPATS2L, HEY1, ADIRF, PEG10, GTF2B, HSP90AA1, DUSP11, SPRR1A,
GJA1, MAN1A1, ALCAM, KRT15, CEACAM1, IL1B, SGK1, PNO1, TSPAN3, DSP, ATP1B3, GRB7, PERP, LCP1, RTP4, CHMP2B, DMD, MT2A, EPYC, PDCD4, MFAP5, IFI44, KRT16, SPINK1, REEP5,
COL15A1, CXCL8, ELF1, SPRR2B, STK10, SLC26A3, IER5, TPD52, ACTG2, PMAIP1, CAPRIN1, SP100, MT1HL1, CALB1, LMCD1, SNAI2, TPBG, NRCAM, PIP, CLDN8, TPD52L1, HSPA6, HSD17B2, KLF5, COL5A2,
CXADR, GUCA2A, SGPP1, KARS1, STX7, WIPI1, MYO1C, ID4, SKAP2, ID1, MBD2, MT1F, KRT13, PPA1, SAMD9, ZG16, TAGLN, H2AC6, SERPINB2, HCCS, SPRR1B, HMGCS2, MAFF, ABHD4, MIR22HG,
GCNT3, CA4, HEPH, TMEM50B, SUPV3L1, CALCRL, GUCY2C, AQP3, FBXL12, HSD11B2, SCRG1, GDI2, LXN, TNNC1, ATP6V1H, PRR4, RCAN1, PODXL, KRT81, STATH, THBD, RBKS, MT1G, GOLT1B, NAB1,
MX1, GCH1, EMCN, TCEA1, CD93, SLC2A5, MCL1, PKP2, PEX2, SERPINA5, SLPI, CDH5, VWF, VDAC2, UBE2B, PRKCH, TENT5A, DMAC2L, PIP4K2C, FGFBP1, RAB1A, CCDC6, EDN3, MAGEA1, MRPL18,
EFNA1, DNAJC6, ANXA2P2, STON1, LMO2, CAMK2N1, KLF6, PLCB1, AP3S1, ATP5F1C, IFI6, BCAT1, USP6NL, CST1, LPIN1, TFRC, AFTPH, CXCL2, CHGB, SELE, ALDH5A1, F3, SH3BGR, NCALD

Decreased expression (249):
FIS1, RPS4Y1, SSBP2, KDM5D, ALDH2, DEGS1, POLR2L, ZBTB18, IGFBP2, CHI3L1, EIF1AY, IPO13, SLC3A1, ACSL1, EMP3, ENO2, FASN, LYN, CIT, RAPSN, TNC, LTF, DCLK1, CNPY3, APMAP,
CD81, RNASE2, KANK2, GALNT11, NPM3, FADS1, MAOA, CCL19, PGGHG, SH3BGRL, FBN2, SPON2, BCHE, HPN, GPX1, LRIG1, AKR1B1, ABCC4, NKX3-1, ARID1A, RETREG1, PTP4A2, HOXC10, HMG20B, PRDX2,
NISCH, MS4A3, PRUNE2, TNFAIP8, P4HB, ANKRD10, CD320, IGFBP5, HOXC6, TPSAB1, LST1, RRAGA, SLC27A5, DDX3Y, ECHDC2, TRIB2, OGDH, NPY, RXRA, SFTPB, GABBR1, CST3, NME3, CTSH, COPS7A,
CYP2E1, RNASE1, TRIP6, PLAAT4, MLPH, PPP1R1A, EML3, BNIP3, HMGB1, TIMELESS, SMYD3, SCD, LDOC1, U2AF2, EPHX1, CAPG, KCND3, DNAJA3, NME4, FXYD2, ARG1, FMO3, SLCO1B3, CPM, CCR2,
CYFIP2, PRKAR2B, RNH1, TXLNA, LUC7L3, ACAD8, LTBP2, AKT1, CRLF1, CYP1A2, NUDT11, S100A4, GBE1, SLC2A4RG, RERE, ATP5ME, NSUN5P1, PLAAT3, GRAMD4, GANAB, LGR5, DNMT1, S100A12, SLC37A4, TRIM28,
BHMT2, SLC7A8, IPO9, IMPA2, FAM13A, APOC1, MBL2, FCER1G, FAAH, SKIC2, AKR7A3, ATP5MF, FAM149A, KIAA0930, FOXF1, VAMP1, ACADVL, NMU, GPX3, SERPING1, TM7SF2, TBL1X, LONP1, CTBP2, PILRB,
PFKM, SCD5, NANOG, AKR7A2, SREBF2, CLEC11A, RNF167, CXCL9, UPF3A, ACP3, PLA1A, NVL, TMEM255A, PXN, AMH, ADAM9, GRIA2, SNRNP70, TFF3, IL7R, ZFP36L1, NQO2, SRC, NTS, HAMP,
TBC1D9B, CTSG, GRB14, RPA1, CD2, LSM4, NEO1, ADCY1, CEBPA, GAL, PLCB3, RBPMS, AMPD3, C6, ICMT, NDUFA3, CBX5, MICU2, TGFBI, CCNL2, CROCCP2, APOC2, ALDH8A1, CYP4F3, ABCA2,
TLN1, HGSNAT, BAZ1B, DHFR, CST7, PRKCB, DVL1, UQCR11, CRYM, LOXL1, NUMA1, REPIN1, ZBTB20, SEMA4D, EPHA4, SHOX2, SMARCA4, OTUD3, SERPINF1, TAF6, SLIT2, ARGLU1, HELLS, NETO2, TRPM4,
SLTM, SLC25A11, RBFOX2, ARHGAP22, PTP4A3, MLEC, AQP9, TBC1D9, DDAH1, PKD2, SORD, OLFM1, PRP4K, ACIN1, VKORC1, PTMS, LIG1, PTPA, ALDH4A1, MTA1, LSR, SPRED2, NUCKS1, NUCB1

Gene list: ACVRL1
activin A receptor type II-like 1. This gene encodes a type I cell-surface receptor for the TGF-beta superfamily of ligands. It shares with other type I receptors a high degree of similarity in serine-threonine kinase subdomains, a glycine- and serine-rich region (called the GS domain) preceding the kinase domain, and a short C-terminal tail. The encoded protein, sometimes termed ALK1, shares similar domain structures with other closely related ALK or activin receptor-like kinase proteins that form a subfamily of receptor serine/threonine kinases. Mutations in this gene are associated with hemorrhagic telangiectasia type 2, also known as Rendu-Osler-Weber syndrome 2. [provided by RefSeq, Jul 2008] (NCBI Entrez Gene Database, 94)
Link: https://ncbi.nlm.nih.gov/gene/94
